GSE141667 3 V 2 COCAINE MOUSE
Mus musculus, Enrichr library RummaGEO DrugPerturbations 2025

Study: GSE141667
Set type: genes differentially expressed after treatment with a drug or compound
Resource: https://rummageo.com/

Up-regulated or higher (37):
- Adcy5 (adenylate cyclase 5)
- Agap2 (ArfGAP with GTPase domain, ankyrin repeat and PH domain 2)
- Ahnak (AHNAK nucleoprotein)
- Ank3 (ankyrin 3, epithelial)
- Aplp1 (amyloid beta precursor like protein 1)
- Arf3 (ARF GTPase 3)
- Ash1l (ASH1 like histone lysine methyltransferase)
- Atp1b1 (ATPase, Na+/K+ transporting, beta 1 polypeptide)
- Bsn (bassoon)
- Hpca (hippocalcin)
- Cadm3 (cell adhesion molecule 3)
- Cplx2 (complexin 2)
- Ddn (dendrin)
- Epas1 (endothelial PAS domain protein 1)
- Flt1 (FMS-like tyrosine kinase 1)
- Fn1 (fibronectin 1)
- Gap43 (growth associated protein 43)
- Hsp90ab1 (heat shock protein 90 alpha (cytosolic), class B member 1)
- Inf2 (inverted formin, FH2 and WH2 domain containing)
- Itpr1 (inositol 1,4,5-trisphosphate receptor 1)
- Kif1a (kinesin family member 1A)
- Kif5c (kinesin family member 5C)
- Lrrc7 (leucine rich repeat containing 7)
- Macf1 (microtubule-actin crosslinking factor 1)
- Map1a (microtubule-associated protein 1 A)
- Map1b (microtubule-associated protein 1B)
- Ndrg4 (N-myc downstream regulated gene 4)
- Nefl (neurofilament, light polypeptide)
- Ppp1r9a (protein phosphatase 1, regulatory subunit 9A)
- Prrc2b (proline-rich coiled-coil 2B)
- Ptprb (protein tyrosine phosphatase receptor type B)
- Rgs5 (regulator of G-protein signaling 5)
- Shank1 (SH3 and multiple ankyrin repeat domains 1)
- Sipa1l1 (signal-induced proliferation-associated 1 like 1)
- Sptbn1 (spectrin beta, non-erythrocytic 1)
- Utrn (utrophin)
- Wfs1 (wolframin ER transmembrane glycoprotein)

Down-regulated or lower (83):
Ahi1, Ntrk3, Tspyl4, Pde10a, Ctxn1, Lonrf2, Gpr26, Ywhaz, Maged1, Pbx1, Cbx5, Rps27a, Adam22, Cfl1, Gad1, Gabrb3, Phactr1, Snrpn, Nrxn1, Mapre3, Gria1, Sox1, Mllt11, Dnm3, Wdfy3,
Scn2a, Rgs7bp, Atp5f1b, Atp2b2, Bcl11b, Osbpl8, Gnas, Rab6b, Rtn3, Rab3a, Csrnp3, Abi2, Syngap1, Hpcal4, Gda, Ttc3, Foxo1, Lrp1, Mapk1, Gng3, Dclk1, Nsf, Zwint, Stxbp1, Cadm2,
Pja2, Prepl, Gnb1, Opcml, Celf1, Prkacb, Pcdh10, Nrxn3, Sorl1, Braf, Atp1a1, Wbp2, Plcb1, Slc2a13, Ywhah, Impact, Tanc2, Drd1, Frrs1l, Ociad1, Hlf, Ube4b, Kcnq3, Cltc, Wdr7,
Ywhag, Xpr1, Abat, G3bp2, Gsk3b, Ppp1r1b, Cacna1e, Dgkb
